Gene list: vancomycin DB14969 mouse GSE7793 sample 3400
Species: Mus musculus
Database: Enrichr library Drug Perturbations from GEO
Study: GSE7793
Set type: genes differentially expressed after treatment with a drug or compound
Resource: http://www.ncbi.nlm.nih.gov/geo/

Up-regulated or higher (270):
Met, Clxn, Rhcg, Trmt112, Ykt6, Rdx, C1ql2, Cox6c, Srgn, Particl, Uchl5, Cln3, Osbpl1a, Frem1, Picalm, Fam236c, Coq8a, Mknk1, Dcun1d2, Gstt2, Tubb2a-ps2, Eif3h, Nsmaf, Arhgef12, Xylb,
Inpp5b, Sephs1, Gm10421, Adm, Mid2, Flot2, Spef1l, Nags, Mrps18b, Dnajb12, Dhx36, Chgb, Cdr2, 4632404M16Rik, Khdrbs3, 4930573O21Rik, Dazap2, Mfng, Glmn, 4930564B12Rik, 4930428O21Rik, Med9, Klhdc3, D3Ertd547e, Ednrb,
Apbb1, Chia1, Abca12, 1700001G17Rik, Clnkos, Man2b1, Tcaf1, Cks1b, Scyl1, Maged1, Sf3b1, Rlig1, Usp46os2, Smpd2, Arl8b, Mchr1, Samd9l, BB086117, Smap1, Nifk, Ccz1, Lnpk, Fxr2, Nsmce3, Prdm4,
Plpp5, Cnot3, Rcbtb2, Ucn3, Polr2c, Pdxk, Gpr107, Gm20083, Cct6b, C1galt1c1, Map2k1, Nrxn2, 1700110I01Rik, 4733401D01Rik, Med31, Ptcd2, Hacd3, Strn4, Plscr4, Uvssa, Uox, Kif1b, Unc93b1, Unc13b, Esrp1,
Prl3d1, Prl8a1, Fbxo8, Astx5, Chrm4, Zfp788, Them7, Gm4274, Kif12, Mir9-2hg, Gabra6, Manea, Napa, Slc25a3, Iglc3, Ddx1, Magoh, 4930556N09Rik, Amy2a4, Tbx6, Gmpr2, Large1, Spop, Zcchc10, 4930500H12Rik,
Ciao2a, Serpinb9g, Gltp, Tube1, Samt3, Kcnj14, Arhgap36, Mycn, Cntln, Tubgcp3, Gabrp, 8030431A06RIK, Glrx, Ahsg, Tagap1, Polr2m, Eif3j1, Lrfn4, Zfp595, 3930402G23Rik, Smpdl3b, Kis2, 2810404M03Rik, Xk, Atraid,
4930512B01Rik, Rasl11b, Arhgef25, Gpr34, Ttc5, B230219N05Rik, Arrdc2, Utp15, Hmgb3, Adam33, Gbp2b, Daglb, Tmem129, Slc2a10, Klrb1b, Slc18a3, Sphk2, Trim30d, Stk10, C79240, R74862, Mpc1, Gm10062, Zcchc24, Kyat3,
Vgll4, Ahcy, Rcor2, 4930540E01Rik, Gphr, Sec61g, Anxa8, Lsm14b, Tmem181a, Lzts3, Rnd2, Mrpl48, Sptb, Rnase2b, Cdh11, Mrpl57, Itga2b, Trpc4, Acot13, A530030E21Rik, Bcl9l, Fance, Btg1, 4933415A04Rik, Mid1ip1,
Ly6g6c, Mlst8, Nxnl1, Bcor, F8, Cox16, Rpl35a, Rbbp7, Nagk, Tpcn1, Cdc42se1, Rad51ap1, Armc10, Tpbpa, Mal, Cep135, Slc48a1, Tcl1b4, Dysf, Kdelr2, Selenot, Ppme1, Gpr101, Qars1, Antxr2,
Dhx40, A430005L14Rik, Aprt, Brd2, Pla2g4c, Hoxc9, 9230112J17Rik, Etfb, Ezr, Vdac2, Krt25, Akr1c19, Mxra7, D930002L09Rik, Igf2os, Myrip, Tmem269, Polr2a, Exoc3l2, Lsm12, Spryd4, Clstn1, Cfap68, Renbp, Snord47,
Serpinb1a, Gm15122, Anapc2, Cryab, Pik3cg, Lemd2, Sugct, Mpp3, Prdx1, Jade3, Sdccag8, Dera, Smurf1, Gm7967, Tnpo2, Rmdn3, Bex2, Srp54a, Xpnpep2, Exoc6b

Down-regulated or lower (330):
1500011B03Rik, 1700001O22Rik, 1700030K09Rik, 1810065E05Rik, 3021401N23Rik, 4632409D06Rik, 4632415L05Rik, 4930423K06Rik, 4930447F24Rik, 4930453J04Rik, 4930480K02Rik, 4930500A05Rik, 4930544L18Rik, 4933428P19Rik, 5430416B10Rik, 5430434N17Rik, 5830448L01Rik, 6030487A22Rik, 6230400D17Rik, 9430063H18Rik, 9530006C21Rik, A130006I12Rik, A230038B01Rik, A330001L22Rik, Abcg1,
Abhd11os, Acer2, Ackr3, Acvr1, Adgrl3, Aldoart2, Alpk3, Anapc4, Ano4, Appl2, Aqp8, Arhgap1, Arid1a, Arl4c, Arl6ip1, Arpc1a, Arr3, Atp5mj, Atxn2, Avpr1a, B130034C11Rik, B130052P14Rik, B230325K18Rik, Banf2, Banp,
BB283564, BC022687, BC029214, Bcl6, Bcl9, Best2, Birc2, Brinp1, Brms1l, Bsdc1, Btnl2, C030040A22Rik, C3, C86345, C8g, Cadm1, Calu, Cap2, Ccdc121, Ccl9, Ccnk, Ccr1l1, Cd207, Cdc42ep5, Cep83,
Cga, Chd6, Chrna1, Clpx, Clybl, Cngb1, Cops8, Copz2, Cox15, Cript, Crygf, Csf3, Cstf2t, Ctsb, Cul7, Cyb5r4, Cpn1, Cyp2a12, Cyp2c23, Cyp2e1, Cyp4a14, Cyp4x1, D7Ertd783e, Ddit3, Def8,
Defb45, Dennd5a, Dimt1, Dlk2, Dsn1, Dynlrb1, E2f8, E530011L22Rik, Edem1, Egln3, Eif2b5, Eif4g1, Elf3, Elovl5, Emilin1, Eno1b, Entpd1, Eqtn, F13b, Fads2, Faim, Fbxw21, Fcgrt, Fer1l4, Fgd2,
Foxa1, Fpr2, Gaa, Gabpa, Galnt4, Gars1, Ggt7, Gigyf1, Gja4, Glb1, Glis2, Gls, Gm14419, GM19558, Gm36723, Gm6787, Gm9054, Gm9706, Gm9861, Golim4, Gpatch8, Gpc4, Grin3b, Gstp1, Gtpbp3,
Gzma, Hacl2, Hddc2, Hgs, Hmgcl, Hnmt, Hras, Hrc, Hsp90ab1, Htr1b, Iars2, Ift22, Il10, Ilf2, Itgb2, Josd1, Katnal1, Kcnq5, Kif18b, Kif6, Kit, Kplce, Kpna6, Krt19, Lao1,
Litaf, LOC100504949, Lpl, Lsm4, Lxn, Ly86, Map1a, Map7d1, Mbd3l1, Mcm4, Mfrp, Mfsd2b, Miip, Milr1, Mknk2, Mllt10, Morc4, Moxd2, Mrfap1, Mrpl37, Mrps6, Mtmr10, Mvb12b, Myh11, Nabp2,
Nanp, Ndufa9, Ndufaf1, Ndufb10, Ndufc2, Nepn, Nfatc2ip, Nfe2l2, Nfrkb, Nipbl, Nipsnap3a, Nop2, Nptx2, Nt5c, Ntm, Ntrk1, Nucleolin, Nxph4, Ogfod3, Osgin2, Otos, Pabpc5, Pam16, Parp2, Paxbp1,
Pcgf1, Pde1c, Per3, Perp, Pgbd5, Pgrmc2, Phyhipl, Pitpnm2, Plxnb3, Prelid2, Prkn, Prnp, Prss3, Prss32, Ptgr1, Pus7, Qki, Rab1b, Rbm33, Rbmx, Reg1, Reg2, Rexo1, Rfx7, Rgs10,
Ribc1, Rnf111, Sag, Rnpep, Rptoros, Saxo6, Sbk1, Scrn2, Sel1l, Septin9, Sgk1, Sh2d3c, Sil1, Slamf9, Slc22a8, Slc23a3, Slc27a3, Slc29a4, Slc37a3, Slc39a11, Slc40a1, Slc4a5, Slco2b1, Smo, Smyd2,
Snrpa1, Snx20, Snx3, Snx4, Soat2, Spam1, Spry1, Sqle, Ssrp1, Stambp, Stat1, Stk26, Stk38, STRA13, Swi5, Syt3, Syt5, Tada3, Taf1c, Tarbp2, Tecr, Tectb, Thap6, Tifab, Timm50,
Tinag, Tle1, Tmem45a2, Tmsb4x, Traf4, Trim28, Tsen54, Tsfm, Ttc21a, Ttc39c, Tubg1, Txnrd2, Ube2h, Ubr5, Uchl3, Usp21, Usp39, Vdac3, Vps26b, Vstm5, Wasf2, Wmp, Wrn, Zeb1, Zfand1,
Zfc3h1, Zfp944, Zfyve19, Zmiz2, Zmynd10
